Organism: Homo sapiens
Source: CM4AI KOLF21J CRISPRi Gene Perturbation Atlas, Harmonizome

Up-regulated genes (209):
DCST1, PCSK1N, ITGBL1, CHCHD4, ANKRD34A, SLC46A2, C12orf60, RAB36, SMIM17, CNGB1, TAS1R1, MOG, CHST5, C1QTNF1, NPIPA3, MGAM2, DOCK3, SLC35C1, RHCG, LRRK2, RLBP1, ARSI, C7orf57, KCTD4, SNX3,
IL12A, NOS2, NIPAL4, C7orf78, ABCA9, ZNF728, REST, ISX, C1orf162, PCDH8, LEFTY1, LOXL4, SLC25A39, PLA2G4E, MAGEA4, USP26, PAX7, OR10C1, HSP90AA1, POTEI, FBXO47, RPS4X, SLC26A9, SLC7A6OS, AGR2,
PRSS36, OSTN, TNFRSF1A, SIGLEC7, SVEP1, NUP62CL, ITGA4, ZCCHC12, KLK4, PRDX1, GJB5, ZNF845, ZACN, CD3D, CD8B2, EEF1D, TEKT1, D2HGDH, ZWINT, GSTM4, RPL3L, PPP2R1A, CSPG4, ZMAT5, MARCHF3,
PSG1, KLHL14, CD5, BAAT, DHX38, UBE2U, AHCYL2, CPLX3, RASSF10, CAPZB, C8orf33, NTN5, SPMAP2L, KCNS3, LAMB3, KCNJ9, C11orf87, OR2A1, SAMD15, B9D2, PEX2, ZDHHC1, ELAVL4, SOST, OVOL3,
NR5A1, PDILT, RHOJ, UBA7, PDIA2, CLCF1, ALPK2, APOL6, AMBP, SMIM40, CIROP, KCNJ1, WFDC8, ANXA2, CABCOCO1, TEX13B, PPP1R3G, LMAN1L, HBD, TICAM1, RBP1, SIGLEC15, MEOX1, ZNF875, SLC4A1,
SPAG9, MR1, ZNF320, NKX2-5, GPC6, GBP3, CD27, NAA40, FOSB, OR52E5, PRICKLE4, BCL2A1, ADAM8, FAM162A, LOC122539214, ADIRF, CISH, C10orf105, FAM86B2, SPHKAP, VLDLR, ARL14EPL, MICOS10, RNF148, PMP2,
GSC, POTEJ, IRAG1, OR8D4, TSHZ3, FOXG1, FOXR1, TRIP6, LRRN4CL, IL31RA, HEATR9, VWDE, SIRPG, NTN3, TSPAN1, NPDC1, PTGS2, MATCAP2, NR1H3, TLR7, SERINC4, TOMT, FKBP1C, ZMYND10, ACY3,
PPP1R15A, TMEM217, IL23R, YBX1, GABRB2, CUTA, GNG13, CYP26B1, SLC5A11, C1QL2, C1orf54, NDUFA11, CHCT1, CCDC17, PROB1, CSNK1A1L, UTP25, ETV3L, ZNF333, OR6C3, CAMK2A, GPR101, PNLIPRP2, WASHC2C, SNX10,
POU4F3, CPED1, EVPLL, OR2A2, H3C13, ALAS2, ODAPH, MLN, EXOC3L1

Silenced gene: BFAR
